Organism: Homo sapiens
Source: Enrichr library RNAseq Automatic GEO Signatures Human
Set type: genes differentially expressed between conditions of a GEO RNA-seq study

Up-regulated or higher (250):
CDK5R2, PIK3CD, PMEPA1, PPP1R14C, CDO1, SLAIN1, OTULIN, UBE2O, PEDS1, SLC45A1, SLC35D4, NRXN3, GMPR, PCBP3, CELSR3, RAB37, PDZD7, SHQ1, SERPINE1, GPR155, GPRIN1, GABARAPL2, GXYLT2, PPIP5K1, SYNGR2,
MBOAT2, GLIS3, PLOD2, CHMP2B, CACHD1, BCL2L11, GNG4, MLPH, GOLGA2P7, BMAL1, SLC29A1, PHOSPHO1, TMEM86A, DOCK9, RALGAPA2, NPC1, TIPARP, EFNA3, NDNF, SLC38A4, CHST6, ZSWIM6, RELL2, P3H2, RPAIN,
EPOP, RERG, SETD3, HSPA12A, RNF20, VSTM2L, EGR2, FKBP5, DIRAS1, NHSL3, CXADR, TPST2, WDR17, AGTR1, CHCHD7, FGFR3, TMCC2, WHRN, SYNM, OTUD7A, CDS1, ISYNA1, STK38L, ATP1B1, FAM107B,
PARM1, MAPRE3, FLNC, NDRG1, EEF1A2, TMEM170B, TNFAIP6, NECTIN1, NFE2L3, CLCN4, GPR4, SEPTIN3, CLN8, PCDH19, MKNK1, APLP1, GSKIP, CHST11, ENPP5, ADGRL1, NOTCH2, IGSF8, CACNG7, MAPK8IP2, MMP15,
DYRK2, HOOK2, CHRM4, MERTK, ARID5A, SORT1, MAST1, PDZD4, ABHD10, SHISA7, SLC2A4, PPP2R2C, ANKH, SYT14, FGD6, FLNB, SLC38A12, DNM3, SEC11C, PREX1, TGFB1, LMTK2, SMAD7, JARID2, TNS1,
ARL4A, RYBP, SNCB, MFSD12, TMEM178B, PPM1E, ASCC2, DNER, CDKN2B, UNC13A, PCDH1, TSPYL1, FOXN3, FGFRL1, WWC2, LRRC20, SLC6A17, AFG2A, WNT11, CDKL5, NRIP3, FNBP1L, SLC25A4, MLF1, CKB,
CNNM4, HEY1, FZD8, ARL13B, GADD45B, CCN2, KDM1B, ATP13A2, TBC1D16, SYT7, ABAT, SLC22A31, FBXO2, HLA-DMB, RAP1A, KIF1A, BZW2, KIAA2013, PLCXD2, BPGM, DNAJB5, ABCG4, TUBB2B, CCDC184, C1QL4,
SLC39A2, TLE3, NXPH4, GOPC, TMED8, SLC22A17, ABLIM1, LMTK3, PPM1J, ATRNL1, SRRM3, IER3, BCOR, AFDN, GFPT2, JUNB, ARHGAP32, RHOB, SLC12A2, PODXL2, FBXL16, TM2D2, TMEM102, PLEKHB2, ADGRB2,
SERPINE2, PEG10, CERK, ADA, JPT1, REEP6, LRFN1, CERS6, PLPPR4, TPPP, MT1X, ARID3B, TPMT, TSPAN2, CLTCL1, ZCCHC14, H1-0, KLHL26, SNAI1, GMCL1, MAPK8IP1, EFCAB12, NR4A1, CRISPLD2, TTLL6,
BICD2, PCYOX1L, CMIP, EPB41, NRGN, SCAMP5, MPP1, ATP2A3, ENDOD1, GALNT10, PDLIM5, CILP2, ZCCHC12, DNAJC6, MARCHF3, CADM4, ERBB3, NOTUM, KLHL7, PLCE1, CYFIP2, PALLD, DUSP1, CPEB4, ATP6V0B

Down-regulated or lower (250):
SRSF6, TICAM2, EMP3, KAZALD1, CHRAC1, PARP9, TDRD3, TMBIM4, MED12, ZNF302, PDE1C, PHF19, TNS2, RBMX, KAT5, RBM5, RGCC, TCEAL8, PLEKHO2, DDX6, SLC39A13, ARHGEF5, RFX1, DDX17, MXD4,
YAP1, MOV10, NRDE2, ZNF668, MAP3K6, MPDU1, POFUT4, ZNF785, RARG, RFX8, WDR6, FHIP2A, HCFC1, PPP1R12B, MACROH2A2, HNMT, HERC6, CASP1, CEMIP, SYDE1, CREBBP, SHISA5, TMED1, NEXN, NFATC4,
VPS36, ZNF33A, TGFB1I1, TCF21, TOX, SPAG7, PDE5A, CCDC102A, ZNF768, EPC2, AK5, EDA2R, ZMYM3, DHRS4, GTF3C6, S1PR2, PKDCC, TMEM87A, AIFM2, TRIP6, ADNP, CALHM2, APOL2, PIAS3, AP5S1,
SIX5, PHETA2, FAIM, RBPMS, UBTF, TRIM22, DTX3L, KEAP1, INO80D, LIN54, PRDM5, RCBTB2, CMTM3, AKT1S1, BRD9, TMEM254, U2AF2, JADE2, TOR1AIP1, NMI, KMT5B, HSD3B7, ZBED5, APOL6, TMEM80,
SLF2, MSL1, CHN1, SOCS5, ZCCHC3, DENND2B, MCM5, ATN1, DDX60, GTF2IRD2B, BNC2, TSPYL3, RPRD2, MEPCE, XAF1, CHD2, VSIG10, KAT6B, FOSL1, MINDY1, CENPO, AGO4, OBSL1, PSMB10, DNAJB12,
BTBD6, PSMB8, GSDMD, CTAGE8, OGT, CYP4V2, SMARCB1, CDC25B, ADH1B, CEBPD, SNAPC5, PIF1, CAB39L, CDC42EP4, GPX8, IFI16, RASSF2, APOBEC3G, IL16, CARD8, MRGPRF, NDST1, ZMYND11, SETD1B, SLC6A9,
PATZ1, IL4R, FGF10, SENP6, UFC1, ZNF33B, RDH10, CMKLR2, HOMER3, DELE1, ZNF362, TFE3, TIMELESS, PIK3IP1, NRP1, CUL7, AP5B1, TCF25, PARP10, TMEM200B, CARINH, VAMP4, KIAA1614, B3GALT4, HACL2,
ERMAP, TBKBP1, PIGB, SREK1, AHNAK, STAT2, ACOX2, ATL3, ARL2BP, ZBTB1, SERPINB8, TRIM8, TM9SF4, OCIAD1, PRMT2, PLEKHG2, GNB3, CFLAR, PRRX1, CDK2AP1, RABEP2, LARP7, CASS4, SNAI2, MAGED4B,
STAG1, VPS52, CHST14, C8orf82, YIPF2, FBXW4, GTF2IRD2, C1QTNF5, UROD, ZNF618, PNISR, PBX2, FRY, VEGFC, PLPP5, HNRNPL, TCF12, EPS8L2, EXOSC10, XBP1, TP53, DPP3, SMYD5, ALDH3B1, TIA1,
WEE1, NUCKS1, CLDN11, SLC15A3, PAQR7, IKZF4, HDGF, PBDC1, ZC3H7B, CTSO, TXNRD2, ZNF469, IFIT2, RNH1, MDM2, MZF1, TOB2, LRRC17, TEAD2, RBMS3, BRPF3, ITGB8, IFIT3, IL6R, EPC1

Gene set: Tgfβ-Induced Requires Persistent Hdac-Mediated GSE136534 2
Study: GSE136534
